Gene list: CPC004 MCF7 6H-proscillaridin a-10.0
Species: Homo sapiens
Database: Enrichr library LINCS L1000 Chem Pert
Set type: genes differentially expressed after treatment with a drug or compound
Resource: https://clue.io/

Up-regulated or higher (90):
- AASS (aminoadipate-semialdehyde synthase)
- ABCE1 (ATP binding cassette subfamily E member 1)
- ADAMTS7 (ADAM metallopeptidase with thrombospondin type 1 motif 7)
- ADCK2 (aarF domain containing kinase 2)
- ADCYAP1 (adenylate cyclase activating polypeptide 1)
- ADH1B (alcohol dehydrogenase 1B (class I), beta polypeptide)
- AKIRIN2-AS1
- AKR1A1 (aldo-keto reductase family 1 member A1)
- AKR1B1 (aldo-keto reductase family 1 member B)
- ALDOC (aldolase, fructose-bisphosphate C)
- AMACR (alpha-methylacyl-CoA racemase)
- AMDHD2 (amidohydrolase domain containing 2)
- APOE (apolipoprotein E)
- APOO (apolipoprotein O)
- ARHGAP28 (Rho GTPase activating protein 28)
- ARID5B (AT-rich interaction domain 5B)
- ARPP19 (cAMP regulated phosphoprotein 19)
- ASIC2 (acid sensing ion channel subunit 2)
- ATP11A (ATPase phospholipid transporting 11A)
- ATP2B1 (ATPase plasma membrane Ca2+ transporting 1)
- BAG4 (BAG cochaperone 4)
- BAP1 (BRCA1 associated deubiquitinase 1)
- BDH2 (3-hydroxybutyrate dehydrogenase 2)
- BHLHE40 (basic helix-loop-helix family member e40)
- BLTP1 (bridge-like lipid transfer protein family member 1)
- BTN2A2 (butyrophilin subfamily 2 member A2)
- C11orf71 (chromosome 11 open reading frame 71)
- CACNG5 (calcium voltage-gated channel auxiliary subunit gamma 5)
- CALY (calcyon neuron specific vesicular protein)
- CAPN10 (calpain 10)
- CARMIL1 (capping protein regulator and myosin 1 linker 1)
- CCDC59 (coiled-coil domain containing 59)
- CCND2 (cyclin D2)
- CD3G (CD3 gamma subunit of T-cell receptor complex)
- CD44 (CD44 molecule (IN blood group))
- CFH (complement factor H)
- CIB2 (calcium and integrin binding family member 2)
- CLCN7 (Cl-/H+ antiporter 7)
- COMT (catechol-O-methyltransferase)
- COX7C (cytochrome c oxidase subunit 7C)
- CPA2 (carboxypeptidase A2)
- CRCP (CGRP receptor component)
- CSNK2A1 (casein kinase 2 alpha 1)
- CTBS (chitobiase)
- CTRL (chymotrypsin like)
- DDX28 (DEAD-box helicase 28)
- DR1 (down-regulator of transcription 1)
- EI24 (EI24 autophagy associated transmembrane protein)
- FAM149B1 (family with sequence similarity 149 member B1)
- FAM234B (family with sequence similarity 234 member B)
- FCER1G (Fc epsilon receptor Ig)
- FOXF1 (forkhead box F1)
- GOLGA1 (golgin A1)
- GOLGA2 (golgin A2)
- GTF2E2 (general transcription factor IIE subunit 2)
- HNF4A (hepatocyte nuclear factor 4 alpha)
- HNF4G (hepatocyte nuclear factor 4 gamma)
- HTT (huntingtin)
- IQGAP1 (IQ motif containing GTPase activating protein 1)
- ITCH (itchy E3 ubiquitin protein ligase)
- JPT2 (Jupiter microtubule associated homolog 2)
- JUN (Jun proto-oncogene, AP-1 transcription factor subunit)
- KCNK1 (potassium two pore domain channel subfamily K member 1)
- KCNK10 (potassium two pore domain channel subfamily K member 10)
- KIF5C (kinesin family member 5C)
- KLF9 (KLF transcription factor 9)
- KLHL21 (kelch like family member 21)
- L1CAM (L1 cell adhesion molecule)
- LMAN2L (lectin, mannose binding 2 like)
- NOTCH1 (notch receptor 1)
- NUDT21 (nudix hydrolase 21)
- NUP93 (nucleoporin 93)
- PGRMC1 (progesterone receptor membrane component 1)
- PPIL2 (peptidylprolyl isomerase like 2)
- PPP2R5B (protein phosphatase 2 regulatory subunit B'beta)
- PPP2R5C (protein phosphatase 2 regulatory subunit B'gamma)
- PRCP (prolylcarboxypeptidase)
- PTPN22 (protein tyrosine phosphatase non-receptor type 22)
- RACGAP1 (Rac GTPase activating protein 1)
- RALBP1 (ralA binding protein 1)
- REG1CP (regenerating family member 1 gamma, pseudogene)
- SFI1 (SFI1 centrin binding protein)
- SLC30A3 (solute carrier family 30 member 3)
- SPAG7 (sperm associated antigen 7)
- SPDL1 (spindle apparatus coiled-coil protein 1)
- TAF1A (TATA-box binding protein associated factor, RNA polymerase I subunit A)
- USP14 (ubiquitin specific peptidase 14)
- USP19 (ubiquitin specific peptidase 19)
- UTP14A (UTP14A small subunit processome component)
- XK (X-linked Kx blood group antigen, Kell and VPS13A binding protein)

Down-regulated or lower (71):
NT5DC2 AFM TIAM1 WASHC4 FAM120A SIKE1 COASY HSP90B1 DICER1 ARMH3 CSF2RA CHRNA5 NPEPL1 MELK C2 CDC14B COPB2 JMJD7 APOOL GABRP LYRM1 MNAT1 DDR1 AKAP9 NR5A2
RFC2 GNAO1 ATXN7L1 CLDN18 PRDM14 HSPA1A MTCL1 CDC6 ARID4B RETREG2 CCHCR1 SLC3A2 TRAPPC6A BIN3 BEND5 BPESC1 PAK6 LHX1 PSMB10 PLXNA1 ARHGAP26 NFIB LPGAT1 KXD1 WNT6
EGFR KCNQ4 HYOU1 FZD7 ZNF586 NRAS DAPK3 ZNF274 CLCNKB PPP1R16B FHL1 HSPH1 MVB12B SSTR3 SPINK2 GABBR2 ENPP1 HNRNPH2 ADAM20 IGHM C3
